Expression In Striatum From 6 Wk R6/2 HD Mice GSE1980
Homo sapiens, Enrichr library HDSigDB Human 2021

Study: GSE1980
Set type: gene signatures collected for Huntington's disease research
Resource: https://www.hdinhd.org/

Genes (151):
ABCA3, ACLY, ADORA1, AHCYL1, ANTKMT, APC, ARC, ARL6IP4, ARPP19, ARPP21, ASL, ATAD2B, ATL2, ATP1A2, ATP2A2, ATP2B2, B3GNT2, B9D1, BZW1, CA12, CA2, CACNA2D3, CACNG4, CAMK4, CCM2,
CCNL1, CDKL2, CDS2, CHN1, CHST1, CKS1B, CLIC4, CNP, CNR1, CNTN6, COCH, COPG1, CORO2B, CPLX1, CREBZF, CRYAB, CSRP1, CWC27, CX3CL1, DDIT4L, DMKN, DPYSL4, DUSP14, EBPL, EGR1,
EGR2, EPB41L3, FBXW11, FKBP1B, FOXO1, FOXP1, GAB1, GABRD, GAD1, GAMT, GJA1, GNA12, GPD1, GPM6B, GPR83, GPRC5B, HLF, HOMER1, HRH3, HSP90B1, HSP90B2P, HSPH1, HTRA1, ID4, IER5,
IGFBP4, ITPKA, ITPR1, JUN, KCNAB1, KCNIP2, KITLG, KLC1, LAGE3, LSM1, LYNX1, LYNX1-SLURP2, MAD2L1, MAL, MBP, MEMO1, MKRN1, MKRN4P, MRPL39, MSRB2, MYO18A, MYT1L, NAGK, NDRG1, NNAT,
NPAS2, NTM, OXLD1, PCBD2, PCDHB4, PDE10A, PDE1B, PENK, PFKP, PIGX, PLXDC1, PMEPA1, PPP1R1A, PPP1R1B, PPP1R3C, PRADC1, PRKCB, PTPN5, RARB, RASD2, RASGRP1, RASGRP2, RGS19, RGS4, RGS9,
RNF112, RYR1, SCD, SDHAF1, SDR42E1, SEC14L1, SEMA7A, SEZ6L2, SHANK3, SIN3B, SLC4A4, SLMAP, SMAD7, ST8SIA3, STRN, TBC1D8, TCEAL3, TCEAL5, TESC, TGFA, TMEM158, TMEM245, TNNT2, TRIM2, ZNF706,
ZSWIM7
